Gene list: MGS724 Murine age10wk left ventricle male transverse aortic constriction v sham GSE18224
Species: Mus musculus
Database: Enrichr library SysMyo Muscle Gene Sets
Study: GSE18224
Set type: genes differentially expressed in disease samples or models against controls
Resource: http://sys-myo.rhcloud.com/

Down-regulated or lower (115):
- 2310016G11Rik (RIKEN cDNA 2310016G11 gene)
- 2310040G07Rik (RIKEN cDNA 2310040G07 gene)
- Abracl (ABRA C-terminal like)
- Acadsb (acyl-Coenzyme A dehydrogenase, short/branched chain)
- Adam22 (a disintegrin and metallopeptidase domain 22)
- Adhfe1 (alcohol dehydrogenase, iron containing, 1)
- Ak4 (adenylate kinase 4)
- Aldh1l2 (aldehyde dehydrogenase 1 family, member L2)
- Aldh5a1 (aldhehyde dehydrogenase family 5, subfamily A1)
- Aldh6a1 (aldehyde dehydrogenase family 6, subfamily A1)
- Amy1 (amylase 1, salivary)
- Angpt1 (angiopoietin 1)
- Angptl3 (angiopoietin-like 3)
- Ano10 (anoctamin 10)
- Antxr2 (anthrax toxin receptor 2)
- Armh4 (armadillo-like helical domain containing 4)
- Atp5pf (ATP synthase peripheral stalk subunit F6)
- Bmper (BMP-binding endothelial regulator)
- Cadm4 (cell adhesion molecule 4)
- Ccl11 (C-C motif chemokine ligand 11)
- Cenpf (centromere protein F)
- Cep128 (centrosomal protein 128)
- Clpx (caseinolytic mitochondrial matrix peptidase chaperone subunit)
- Cmbl (carboxymethylenebutenolidase homolog)
- Cmtm8 (CKLF-like MARVEL transmembrane domain containing 8)
- Ctnnal1 (catenin alpha like 1)
- D5Ertd579e (DNA segment, Chr 5, ERATO Doi 579, expressed)
- Dbt (dihydrolipoamide branched chain transacylase E2)
- Decr1 (2,4-dienoyl CoA reductase 1, mitochondrial)
- Dglucy (D-glutamate cyclase)
- Dip2c (disco interacting protein 2 homolog C)
- Dixdc1 (DIX domain containing 1)
- Drc8 (dynein regulatory complex subunit 8)
- E330017L17Rik (RIKEN cDNA E330017L17 gene)
- Eci2 (enoyl-Coenzyme A delta isomerase 2)
- Enpp2 (ectonucleotide pyrophosphatase/phosphodiesterase 2)
- Ephx2 (epoxide hydrolase 2, cytoplasmic)
- Etfbkmt (electron transfer flavoprotein beta subunit lysine methyltransferase)
- Fam174b (family with sequence similarity 174, member B)
- Fam217b (family with sequence similarity 217, member B)
- Gnai1 (G protein subunit alpha i1)
- Gstm7 (glutathione S-transferase, mu 7)
- H19 (H19, imprinted maternally expressed transcript)
- Hnmt (histamine N-methyltransferase)
- Hrc (histidine rich calcium binding protein)
- Hsd11b1 (hydroxysteroid 11-beta dehydrogenase 1)
- Hunk (hormonally upregulated Neu-associated kinase)
- Ift81 (intraflagellar transport 81)
- Isoc1 (isochorismatase domain containing 1)
- Itgb1bp2 (integrin beta 1 binding protein 2)
- Kcnd2 (potassium voltage-gated channel, Shal-related family, member 2)
- Kcnj3 (potassium inwardly-rectifying channel, subfamily J, member 3)
- Kcnv2 (potassium channel, subfamily V, member 2)
- Klhl23 (kelch-like 23)
- Kyat3 (kynurenine aminotransferase 3)
- Ldhb (lactate dehydrogenase B)
- Lgals4 (lectin, galactose binding, soluble 4)
- Lrrc3b (leucine rich repeat containing 3B)
- Lsm14b (LSM family member 14B)
- Ltbp1 (latent transforming growth factor beta binding protein 1)
- Mamdc2 (MAM domain containing 2)
- Man2a2 (mannosidase 2, alpha 2)
- Maob (monoamine oxidase B)
- Mat2b (methionine adenosyltransferase 2 non-catalytic beta subunit methionine)
- Mccc1 (methylcrotonoyl-Coenzyme A carboxylase 1 (alpha))
- Metap1d (methionyl aminopeptidase type 1D (mitochondrial))
- Micos10 (mitochondrial contact site and cristae organizing system subunit 10)
- Mmadhc (methylmalonic aciduria (cobalamin deficiency) cblD type, with homocystinuria)
- Mrgprh (MAS-related GPR, member H)
- Ndufa5 (NADH:ubiquinone oxidoreductase subunit A5)
- Ndufaf4 (NADH:ubiquinone oxidoreductase complex assembly factor 4)
- Ndufs4 (NADH:ubiquinone oxidoreductase core subunit S4)
- Ndufv3 (NADH:ubiquinone oxidoreductase core subunit V3)
- Nqo2 (N-ribosyldihydronicotinamide quinone reductase 2)
- Nudt11 (nudix hydrolase 11)
- Oard1 (O-acyl-ADP-ribose deacylase 1)
- Penk (preproenkephalin)
- Pfkfb1 (6-phosphofructo-2-kinase/fructose-2,6-biphosphatase 1)
- Pgap4 (post-GPI attachment to proteins GalNAc transferase 4)
- Phkg1 (phosphorylase kinase gamma 1)
- Plp1 (proteolipid protein (myelin) 1)
- Pnck (pregnancy upregulated non-ubiquitously expressed CaM kinase)
- Ppargc1a (peroxisome proliferative activated receptor, gamma, coactivator 1 alpha)
- Ppil1 (peptidylprolyl isomerase (cyclophilin)-like 1)
- Ppm1k (protein phosphatase 1K (PP2C domain containing))
- Mbp (myelin basic protein)
- Ptgr3 (prostaglandin reductase 3)
- Reg3d (regenerating islet-derived 3 delta)
- Rgs2 (regulator of G-protein signaling 2)
- Rgs7bp (regulator of G-protein signalling 7 binding protein)
- Scara5 (scavenger receptor class A, member 5)
- Sdha (succinate dehydrogenase complex, subunit A, flavoprotein (Fp))
- Sgo2a (shugoshin 2A)
- Slc16a7 (solute carrier family 16 (monocarboxylic acid transporters), member 7)
- Slc4a3 (solute carrier family 4 (anion exchanger), member 3)
- Sned1 (sushi, nidogen and EGF-like domains 1)
- Sorcs2 (sortilin-related VPS10 domain containing receptor 2)
- Sord (sorbitol dehydrogenase)
- Spa17 (sperm autoantigenic protein 17)
- Spata6l (spermatogenesis associated 6 like)
- Spta1 (spectrin alpha, erythrocytic 1)
- St6galnac6 (ST6 (alpha-N-acetyl-neuraminyl-2,3-beta-galactosyl-1,3)-N-acetylgalactosaminide alpha-2,6-sialyltransferase 6)
- Stard7 (StAR related lipid transfer domain containing 7)
- Syde2 (synapse defective 1, Rho GTPase, homolog 2 (C. elegans))
- Tbc1d10c (TBC1 domain family, member 10c)
- Tbc1d4 (TBC1 domain family, member 4)
- Thbs2 (thrombospondin 2)
- Tmem47 (transmembrane protein 47)
- Tmprss13 (transmembrane protease, serine 13)
- Tmtc4 (transmembrane and tetratricopeptide repeat containing 4)
- Tnik (TRAF2 and NCK interacting kinase)
- Trmt2b (TRM2 tRNA methyltransferase 2B)
- Yipf7 (Yip1 domain family, member 7)
- Zfp292 (zinc finger protein 292)
- Zfp867 (zinc finger protein 867)
